CPC012 NPC 24H-BRD-K98731749-10.0
Homo sapiens, Enrichr library LINCS L1000 Chem Pert

Set type: genes differentially expressed after treatment with a drug or compound
Resource: https://clue.io/

Up-regulated or higher (42):
AAGAB APOC4 ARHGAP32 ARMCX6 ART3 ASCL1 ASGR2 ASH1L ASMT ATP5MG B3GNT3 BLNK BLOC1S1 BRCA2 BTBD7 CCND2 CD86 CD8A CDK10 CEP97 CYP2A7 DYRK2 ECEL1 ENTPD4 GJA5
GNG5 GYPA GYS1 H3C11 HEMK1 HESX1 INHBE LILRB3 MOG NOSIP NRG1 PAPPA2 PRLH PRY RC3H2 SND1-IT1 XK

Down-regulated or lower (61):
ABCG1 ACTG1 ADARB1 AK2 ALX3 ARRB2 ASIC2 ATP12A ATP1B1 ATP5F1D BNIP3 C2CD2 CAB39 CASP2 CILP CLN5 CNOT4 CRISP1 CTSD CYLD DCAF8 DLEC1 DNM1L DPT DTNA
DTX2 DUT ELOVL6 EVL FAT1 FKBP14 FKBP1A FOXO3 GAPDH HAVCR1 HEMK1 HOXD10 JMJD7 KAT8 KCND2 KDELR2 KIF1C KLHL20 KLHL26 LOX LSR MAP2K7 MTHFD2 NALF2 NR0B1
PPWD1 PRKCI RETREG2 SLC25A13 SLC35F2 TANC2 TES TMEM109 VAT1 ZNF362 ZWINT
